Organism: Homo sapiens
Source: Enrichr library RummaGEO DrugPerturbations 2025
Set type: genes differentially expressed after treatment with a drug or compound
Resource: https://rummageo.com/

Up-regulated or higher (1619):
AAK1, ABAT, ABCC10, ABHD15, ABHD16A, ABHD4, ABI3BP, ABLIM1, ABLIM2, ABLIM3, ACACB, ACAP3, ACD, ACHE, ACO2, ACOX1, ACP2, ACSF2, ACSL1, ACSM1, ACSS1, ACSS3, ACVR1, ADAM10, ADAM19,
ADAMTS14, ADAMTS5, ADCK2, ADGRB2, ADGRF4, ADGRF5, ADGRG1, ADGRG2, ADGRG3, ADM, ADPGK, AFAP1, AGA, AGER, AGPAT1, AGR3, AHCYL2, AHNAK2, AHR, AKAP13, AKAP17A, AKAP5, AKAP9, AKR1E2, AKTIP,
ALCAM, ALDH3A2, ALDH5A1, ALG11, ALG12, ALPK2, ALPP, ALS2CL, AMIGO1, AMZ1, AMZ2, ANAPC13, ANGEL1, ANGPTL2, ANK1, ANK2, ANKRD1, ANKRD13B, ANKRD29, ANKRD34B, ANKRD9, ANKS6, ANO3, ANOS1, ANTXR1,
ANXA4, ANXA6, AOPEP, AP3S2, AP5M1, APBB1, APCDD1, APH1B, APLP1, APLP2, APOBEC3G, APOL6, AQP4, ARB2A, AREL1, ARFGAP3, ARFGEF2, ARHGAP20, ARHGAP28, ARHGAP31, ARHGAP5, ARHGAP9, ARHGEF1, ARHGEF11, ARHGEF17,
ARIH1, ARK2C, ARL8A, ARMH4, ARNT2, ARPC5, ARPIN-AP3S2, ARRB1, ARSA, ARSG, ARV1, ASAH1, ASAP3, ASPSCR1, ATF6, ATG2B, ATOSA, ATP13A4, ATP1B1, ATP2B4, ATP6AP2, ATP6V1E1, ATP6V1G1, ATP8A1, ATP8B4,
ATP9A, ATRAID, ATXN10, AUTS2, AXIN2, B2M, B3GALT4, B3GNT9, B4GALT1, B4GALT4, BAAT, BACE1, BACE2, BAMBI, BATF, BCAM, BCL11B, BCL2L2, BCOR, BCR, BEAN1, BEND7, BET1L, BFAR, BICD1,
BID, BLCAP, BLTP3A, BLVRA, BLVRB, BMAL1, BMP1, BMP4, BMP6, BMP7, BMP8B, BMPR2, BNIP2, BNIP5, BOK, BPGM, BRAT1, BRD1, BRD3, BRPF3, BSCL2, C1D, C1GALT1, C1orf116, C1orf198,
C1QL3, C20orf204, C22orf23, C2CD3, C3, C4A, C4BPB, C5, C5orf46, C6orf132, C6orf89, C8orf48, CABIN1, CACNA2D1, CACNA2D3, CACNG1, CACNG4, CADM2, CADM4, CALCOCO2, CALD1, CALU, CAPN1, CAPN13, CAPN8,
CAPNS2, CASD1, CASKIN2, CAVIN2, CBFA2T3, CBLN3, CBX4, CCDC117, CCDC120, CCDC127, CCDC134, CCDC186, CCDC40, CCDC80, CCDC92, CCDC9B, CCL5, CCND2, CCNDBP1, CCPG1, CCSER1, CCSER2, CCZ1B, CD151, CD22,
CD276, CD55, CD59, CD81, CD82, CD99, CDC42BPA, CDC42BPG, CDC50A, CDC50B, CDH11, CDH2, CDH5, CDHR1, CDIPT, CDK14, CDPF1, CDR2, CDR2L, CDYL, CEACAM19, CEACAM6, CEACAM7, CELSR2, CEMIP2,
CEP112, CERCAM, CERS4, CERS6, CES4A, CGNL1, CHAD, CHADL, CHMP6, CHORDC1, CHPF, CHRND, CHST10, CHST12, CHST14, CHSY3, CHURC1-FNTB, CIAO3, CILP2, CITED2, CKAP4, CLCNKA, CLDN8, CLDND1, CLIC2,
CLIC3, CLIC5, CLN3, CLSTN1, CLSTN2, CLTC, CLU, CMKLR2, CMTR1, CNNM1, CNOT12, CNPY3, CNPY4, CNRIP1, CNTN5, COA8, COBLL1, COG1, COG5, COG7, COL16A1, COL17A1, COL1A2, COL23A1, COL26A1,
COL4A1, COL4A2, COL4A4, COL4A5, COL4A6, COL5A1, COL6A1, COL6A2, COL7A1, COL8A1, COLGALT2, COPB1, COPZ2, CORO6, COX19, CPA6, CPLANE1, CPNE1, CPNE4, CPT1A, CRACDL, CREB3L2, CREG1, CRELD2, CRIM1,
CRLF1, CRMP1, CROT, CRTAC1, CRTC3, CRY2, CSGALNACT2, CST2, CST5, CTF1, CTIF, CTSB, CTSD, CTSE, CTSF, CTSL, CTSS, CTSZ, CUEDC1, CUL7, CUX1, CWH43, CXCL16, CYB561, CYB5R1,
CYB5R3, CYBRD1, CYFIP2, CYP1A2, CYP26B1, CYP27C1, CYP2F1, CYP2S1, CYP2W1, CYP39A1, CYP4V2, CYRIA, CYS1, CYTH3, DAAM1, DAB2, DAB2IP, DACT1, DACT2, DAPK2, DCAF5, DCBLD1, DCLK1, DCTN5, DCUN1D3,
DDR1, DDX3Y, DENND6B, DGAT1, DGAT2, DGCR2, DGCR6L, DHRS12, DHRS7, DHRSX, DIP2C, DIPK1A, DIPK1B, DIRAS1, DIS3L, DISP2, DKK2, DKK3, DLGAP4, DMPK, DMRT2, DMRTA2, DMRTC1B, DMWD, DMXL1,
DNAJB2, DNAJB9, DNAL1, DNAL4, DOCK11, DOCK2, DOK5, DOK7, DPYSL5, DRAM1, DRC8, DRD1, DUOX1, DUOXA1, DUOXA2, DUSP28, DVL3, DXO, DYNLRB1, DYNLT3, DYRK1B, DYSF, ECE1, ECHDC3, ECM1,
EDEM2, EFL1, EFR3B, EGFL7, EIF1AY, EIF2AK1, EIF4E3, EIF5A2, ELAPOR2, ELMO2, ELMOD3, ELOVL5, EMC7, EME2, EML1, EMP2, ENO3, ENTPD3, ENTREP1, ENTREP2, EP300, EPB41L1, EPB41L3, EPB41L4A, EPDR1,
EPHA1, EPHA3, EPHB3, EPS8L2, ERAP2, ERBB4, ERC1, ERCC4, ERCC6, ERGIC3, ERLEC1, ESAM, ESM1, ETFA, EVA1A, EVA1C, EVC2, EVPL, EVPLL, EXD2, EXOC6B, EXOC7, EXT2, F13A1, F8A2,
F8A3, FADS2, FAM110B, FAM114A1, FAM171B, FAM174A, FAM174B, FAM177A1, FAM187A, FAM20C, FAM219B, FAM220A, FAM234A, FAM236A, FAM43A, FAM50B, FAM81B, FAM89B, FBH1, FBLN1, FBLN2, FBLN5, FBP1, FBRS, FBXL16,
FBXL17, FBXL7, FBXO2, FBXO3, FBXO44, FBXO7, FBXO9, FBXW4, FCGRT, FCRL6, FEM1B, FGD3, FGFR2, FHDC1, FHIP2A, FKBP14, FKBP9, FLG, FLRT3, FLVCR2, FN1, FNDC3B, FNDC4, FOXC1, FOXF2,
FOXI3, FOXQ1, FRAS1, FRMD3, FRY, FSCN2, FSTL3, FURIN, FUT3, FZD10, FZD7, FZD8, GABARAPL1, GABBR1, GAL3ST4, GALC, GALNS, GALNT1, GALNT10, GALNT11, GALNT14, GARIN1A, GARRE1, GAS6, GASK1B,
GATA4, GATAD1, GBGT1, GBP4, GCAT, GCC1, GCLC, GCNT4, GDE1, GGA1, GGA3, GGCX, GGTLC1, GGTLC3, GJA1, GLCE, GLDC, GLG1, GLI2, GLI4, GLIS2, GLUL, GLYAT, GLYATL2, GM2A,
GNE, GNG11, GNPTG, GOLGA6C, GOLGA8B, GOLM2, GOSR1, GOSR2, GPAT2, GPC1, GPC2, GPC4, GPC5, GPNMB, GPR107, GPR12, GPR137, GPR143, GPR161, GPR27, GPR37, GPRC5A, GPRC6A, GPRIN2, GPX3,
GPX7, GPX8, GRAMD4, GREP1, GRHL2, GRID1, GRIPAP1, GRK1, GRN, GSAP, GSE1, GSN, GSPT2, GSTK1, GSTM3, GSTM4, GSTM5, GSTT2B, GTF2IRD1, GTF2IRD2B, GTPBP1, GUCA2A, GUCA2B, GUSB, H1-2,
H2AC11, H2AC6, H2BC12, H2BC21, H2BC4, H2BC5, H4C15, HAGH, HAND1, HAPSTR1, HBD, HCN2, HCN4, HDAC6, HEATR5A, HECTD1, HECW2, HERC1, HERPUD2, HEXA, HEXB, HGFAC, HGSNAT, HHAT, HLA-A,
HLA-B, HLA-C, HLA-E, HLA-F, HMGCS2, HOMER2, HORMAD1, HOXD11, HOXD3, HOXD4, HPS5, HRNR, HS3ST3B1, HS6ST1, HSPA2, HSPG2, HTATIP2, HTRA1, HTRA3, HUNK, IDUA, IFI27L1, IFNGR1, IFT20, IFT27,
IGFBP4, IGFBP7, IGFBPL1, IGFL2, IGSF8, IHH, IL18R1, ILRUN, INA, INHBB, INKA2, INPP4A, INPP4B, INTS15, IQCE, IQCJ-SCHIP1, IQCK, IQSEC2, IRAG1, IRF1, IRF2BP1, IRF2BPL, IRF5, IRF6, IRGQ,
IRX2, IRX3, ITFG1, ITGAV, ITGB5, ITGB6, ITIH5, IVL, JAG2, JAKMIP3, JARID2, JDP2, JHY, JKAMP, JOSD1, JUND, KANK1, KCNAB2, KCND2, KCNH1, KCNH2, KCNJ12, KCNJ4, KCNN4, KCNQ1,
KCNS3, KCTD12, KCTD20, KDELR1, KDELR2, KDELR3, KDM5D, KHDRBS2, KHK, KIAA0040, KIAA0232, KIAA0319L, KIAA1549, KIAA1671, KIF13A, KIFC2, KIRREL3, KLC4, KLF12, KLHDC10, KLHDC7A, KLHL20, KLHL22, KLHL36, KLK10,
KLK5, KLKB1, KLRC2, KLRF1, KRABD3, KREMEN1, L3MBTL4, LACTB, LAMA4, LAMC1, LAMP2, LAPTM4A, LDAF1, LEF1, LEFTY2, LEMD2, LFNG, LGALS12, LGALS3BP, LGALS8, LGALS9, LGI3, LGMN, LGR5, LGR6,
LHFPL3, LHFPL6, LIFR, LIMCH1, LIMK2, LIN7A, LINGO1, LITAF, LMBR1, LMBRD2, LMF1, LMF2, LMO2, LOC107987479, LOXL1, LPCAT2, LPGAT1, LPIN2, LRFN3, LRP10, LRP1B, LRP3, LRRC1, LRRC28, LRRC37A3,
LRRC37B, LRRC45, LRRN2, LRRTM1, LTB4R2, LTBP1, LTBP3, LTBP4, LXN, LY6E, LY6G6C, LYLDT1, LYPD1, LZTR1, MAB21L4, MADD, MAG, MAGED2, MAGEH1, MAMDC2, MAN2A2, MAN2B1, MAN2B2, MANBA, MAOA,
MAP1LC3A, MAP2K5, MAP3K2, MAP6, MAPK11, MAPK13, MAPK14, MAPK8IP1, MAPKBP1, MARCHF2, MARK1, MATN2, MAU2, MBIP, MBNL2, MBTPS1, MCF2L, MDGA1, MDK, MEGF6, MEGF8, MEGF9, METAP2, METRNL, METTL9,
MEX3D, MFAP3L, MFGE8, MFSD11, MFSD6, MGAT4A, MGAT5B, MICA, MICALL2, MID2, MIMS2, MINDY2, MIOS, MLPH, MMAB, MMP11, MMP14, MMP24OS, MN1, MOB2, MOGS, MORC2, MOV10L1, MPC1, MPG,
MPPE1, MPST, MPZ, MPZL1, MRAS, MRTFA, MSLN, MTARC2, MTCL2, MTMR3, MTSS1, MUC3B, MVB12B, MXRA5, MXRA8, MYCBP2, MYEF2, MYH14, MYL9, MYO1D, MYO5B, MYO5C, MYORG, MYOZ1, MYZAP,
NAA60, NACAD, NACC2, NAGA, NAGK, NAGLU, NANOS1, NAP1L5, NAPG, NAPRT, NAV2, NBAS, NBPF10, NBPF11, NBPF12, NCALD, NCF2, NCOA1, NCOA7, NCOR2, NCSTN, NDFIP1, NDST2, NEBL, NECTIN3,
NEDD9, NEK9, NELL1, NEO1, NETO1, NFAT5, NFE2L1, NFE2L2, NFIX, NGRN, NHLRC1, NIBAN1, NIPAL2, NKD1, NLGN4Y, NMNAT2, NOMO2, NOTUM, NPAS2, NPBWR2, NPEPL1, NPRL3, NPTN, NPTXR, NR3C2,
NRBP2, NRCAM, NRXN3, NSMCE3, NUB1, NUCB1, NUTM2A, NWD2, NXPH2, ODR4, OLFM1, OLFM2, OLFML2A, OLFML2B, OPN3, OR51D1, ORMDL3, OSBPL5, OTUD5, P2RY1, P4HA2, P4HB, PABPC4L, PACS2, PACSIN2,
PALB2, PALLD, PALM, PARD3B, PARM1, PARN, PARP11, PARP16, PARP6, PARVA, PAX7, PCBD2, PCDH10, PCDHA4, PCDHB2, PCDHB6, PCLO, PCNX1, PCSK6, PCYOX1, PDGFA, PDIA3, PDXDC1, PDZD2, PEDS1,
PEG3, PERP, PGAP2, PGBD5, PGCKA1, PGM5, PHF2, PHKB, PHLDA3, PHLDB1, PHYH, PHYHIPL, PICK1, PID1, PIEZO2, PIGS, PIGT, PIK3C2B, PIP5K1C, PIWIL4, PJVK, PKHD1, PKP2, PLA2G15, PLA2G4C,
PLAAT2, PLAAT3, PLAGL1, PLCE1, PLCG2, PLCXD2, PLD3, PLD5, PLEKHA1, PLEKHG4B, PLEKHG6, PLEKHM3, PLOD1, PLXDC2, PLXNA2, PLXNA3, PLXNB2, PMEPA1, PMS2, PNMA8A, PNPLA2, PNPLA7, PNPLA8, PODXL, POFUT2,
POMT2, PON2, PON3, PORCN, PPBP, PPFIBP1, PPL, PPP1R11, PPP1R13L, PPP1R2, PPP1R3C, PPP1R3F, PPP2R2C, PPP2R5C, PPP6R2, PRAF2, PRCP, PRDM11, PRDM13, PRKAR1A, PRKCH, PRKCQ, PRLR, PROC, PROX1,
PRPSAP1, PRR12, PRR15, PRRG1, PRRG2, PRSS22, PRTN3, PRXL2A, PSD4, PSEN1, PSEN2, PSG6, PSG8, PSMC6, PSPN, PSTPIP2, PTK2B, PTN, PTPMT1, PTPN21, PTPN9, PTPRD, PTPRT, PTPRU, PWWP3A,
PXDC1, PXDN, PXDNL, PXYLP1, PYCARD, PYGO1, RAB11FIP3, RAB11FIP4, RAB15, RAB19, RAB23, RAB42, RAB4B, RABEP2, RABGAP1, RABGAP1L, RABL2B, RAD50, RADIL, RAI14, RAI2, RALGAPA1, RALGAPB, RANBP9, RAPH1,
RASD2, RASGEF1B, RASGRP1, RASSF10, RASSF3, RBFOX2, RBFOX3, RBM20, RBP1, RCAN2, RELL1, RETREG1, RETREG3, RETSAT, RGS11, RGS12, RGS18, RGS7BP, RHBDD2, RHBDF1, RHBDL1, RHBDL3, RHOT1, RHOU, RIGI,
RIMS1, RIN3, RING1, RMND5B, RNASEH2A, RNF111, RNF121, RNF130, RNF135, RNF141, RNF144A, RNF144B, RNF185, RNF19A, RNF20, RNF207, RNF24, RNF39, RNF43, RORA, RPS27L, RPS4Y1, RPS6KA6, RRAS, RRAS2,
RREB1, RTL5, RTN4R, RUNX3, RXFP1, S1PR3, SACK1F, SAMD9L, SANBR, SAP30L, SARAF, SC5D, SCAMP2, SCAPER, SCARB2, SCARF2, SCD5, SCN1B, SCNN1B, SCNN1G, SCUBE2, SCUBE3, SDC1, SDF2, SDK1,
SDR42E1, SEC14L2, SEC23A, SEC24D, SEC31A, SEC62, SECISBP2L, SEL1L, SELENOM, SELENON, SELENOW, SEMA3B, SEMA3C, SEMA3F, SEMA4A, SEMA5A, SEPTIN3, SEPTIN5, SEPTIN8, SERF2, SERINC2, SERINC3, SERPINB7, SERPINH1, SERTAD4,
SESTD1, SETBP1, SEZ6L2, SFTPA2, SFTPD, SGCB, SGCE, SGPL1, SGSH, SGSM3, SH2B1, SH3D19, SH3TC2, SHANK2, SHARPIN, SHC2, SHC3, SHROOM3, SIDT1, SIL1, SIPA1L2, SIRAL2, SIRT2, SKIC2, SKIL,
SLC16A14, SLC16A2, SLC16A9, SLC17A5, SLC18A2, SLC1A4, SLC22A23, SLC22A3, SLC22A5, SLC25A37, SLC25A41, SLC25A45, SLC26A11, SLC26A5, SLC27A2, SLC2A8, SLC35A2, SLC35B3, SLC35E4, SLC37A3, SLC38A10, SLC39A13, SLC39A7, SLC39A9, SLC40A1,
SLC44A2, SLC46A1, SLC48A1, SLC49A4, SLC4A11, SLC9A9, SLC9D1, SLFN5, SLIT3, SLPI, SMAD6, SMAD7, SMARCD3, SMIM10L2B, SMIM29, SMIM30, SMIM5, SMOX, SMPD1, SNAP23, SNED1, SNN, SNPH, SNRPN, SNX13,
SNX19, SNX25, SNX29, SOCS1, SOCS4, SOD3, SORCS2, SORL1, SORT1, SOS2, SOWAHB, SOX11, SOX4, SOX8, SPECC1L, SPG7, SPINK1, SPINT1, SPMIP5, SPNS1, SPNS2, SPNS3, SPOCK2, SPPL2A, SPPL2B,
SPRR3, SPTB, SPTBN2, SPTBN5, SRP14, SSH2, ST3GAL4, ST3GAL5, ST6GAL1, ST6GALNAC2, STAP2, STAT3, STIM1, STK17B, STK33, STK38, STK38L, STOML1, STS, SUGCT, SUN1, SUN2, SURF4, SUSD2, SUSD6,
SV2C, SVOPL, SWAP70, SYNGR2, SYNPO, SYT13, SYT17, SYT7, SYTL2, SYVN1, TAB3, TACC2, TACR1, TAGLN, TANC1, TANC2, TAOK1, TAOK2, TAPBP, TARS3, TBC1D16, TBC1D19, TBC1D2, TBC1D24, TBC1D7,
TBCEL, TBL1Y, TCEA3, TCF12, TCF7L1, TCP11L1, TEAD2, TECPR2, TFF1, TFPI2, TGFB2, TGM1, TGOLN2, THBD, THSD4, THSD7A, TIAM2, TIGD5, TIMM10B, TIMP2, TINAGL1, TINF2, TIRAP, TLE5, TM2D3,
TM9SF1, TMBIM1, TMC5, TMC6, TMC7, TMED10, TMED3, TMED4, TMED7-TICAM2, TMEM108, TMEM127, TMEM131, TMEM132A, TMEM132E, TMEM150A, TMEM151A, TMEM165, TMEM184A, TMEM184B, TMEM191C, TMEM200B, TMEM200C, TMEM214, TMEM248, TMEM255B,
TMEM259, TMEM260, TMEM38A, TMEM40, TMEM47, TMEM62, TMEM63B, TMEM71, TMEM87A, TMEM87B, TMEM9, TMEM98, TMEM9B, TMOD3, TMPRSS11F, TMPRSS2, TMPRSS3, TMPRSS6, TMSB4X, TMSB4Y, TMUB2, TNFAIP1, TNFRSF19, TNFSF15, TNRC6B,
TNRC6C, TNS1, TNS3, TOLLIP, TOM1L2, TOR1AIP1, TOR1AIP2, TOR4A, TOX2, TP53I11, TP53I13, TP53I3, TP53INP2, TPTEP2-CSNK1E, TRAF4, TRAK2, TRAM1, TRAM2, TRAPPC14, TRAPPC9, TRIM21, TRIM26, TRIM27, TRIM3, TRIM4,
TRIM44, TRIM51, TRIM56, TRIM63, TRIM68, TRIOBP, TRPC4AP, TRPM4, TRPV6, TSC2, TSG101, TSKU, TSPAN12, TSPAN13, TSPAN2, TSPAN3, TTC17, TTC28, TTC33, TTC7A, TTC9, TTLL1, TTLL11, TTYH3, TUB,
TUBA1A, TUBGCP6, TUT7, TWSG1, TXNDC11, TXNDC15, TXNDC5, TYSND1, UAP1L1, UBE2H, UBE2Q2, UBL3, UBN1, UBR1, UBXN4, UEVLD, UGGT2, ULK2, UNC119, UNC45A, UNC50, UPK3B, UPK3BL2, USP11, USP42,
USP51, USP9Y, UTY, VGLL1, VILL, VPS13B, VPS13C, VPS13D, VPS28, VPS35L, VPS39, VPS41, VPS9D1, VSIR, VSTM2L, VWA2, VWA5A, VWA5B2, WDFY2, WDFY4, WDR13, WDR41, WDR91, WFS1, WIPF1,
WIPF3, WIPI1, WIPI2, WNK2, WNT10A, WNT11, WNT3, WNT4, WNT5A, WNT6, WNT7A, WNT7B, WNT9A, WWC3, XBP1, XK, XKR7, XPNPEP3, XPR1, XYLT1, YIPF3, YIPF5, ZBED2, ZBTB34, ZC3H7B,
ZDHHC4, ZFAND3, ZFP3, ZFP36L1, ZFP41, ZFP92, ZFTRAF1, ZFY, ZKSCAN3, ZMYND11, ZNF189, ZNF250, ZNF263, ZNF316, ZNF318, ZNF322, ZNF34, ZNF362, ZNF398, ZNF428, ZNF431, ZNF451, ZNF469, ZNF503, ZNF512B,
ZNF517, ZNF543, ZNF554, ZNF592, ZNF623, ZNF629, ZNF655, ZNF70, ZNF714, ZNF747, ZNF764, ZNF774, ZNF81, ZNF853, ZNFX1, ZNRF1, ZSCAN29, ZXDA, ZXDB

Down-regulated or lower (1203):
GRIA4, RPL7A, WDR17, IPMK, AK4, MPHOSPH9, HMGB3, TMED5, CBX3, MRPL45, HPS3, SRGAP2C, NEK6, SLC4A7, CALHM2, LSM3, RSBN1L, FXYD5, TOPORS, LTA4H, CCDC85B, PCCB, MGME1, PPA2, HSPA4L,
RPS29, ZNF138, PM20D2, RPL19, WASF1, ENPEP, KLHL23, ZNF395, POU2F1, SART3, CACUL1, POLD3, POLR2G, CHDH, FIP1L1, MCOLN2, FOXJ3, INTS13, RPS3, RPL12, ANAPC5, ANP32E, RNF125, NDC1, LRRC40,
SLC27A5, MAP4, C21orf91, BCAT1, CHCHD10, STC1, CWC27, RPL37, MRPS9, RPS10, PFKFB4, EIF2B1, ZNF626, COPZ1, NRSN2, PARD3, EFR3A, NDUFB8, RPL35, SNRPE, ZNF257, MRPL4, NDUFAF2, EIF5AL1, CWC25,
MLEC, SSRP1, USP22, PPHLN1, NEDD1, SHOC1, PLEKHA6, IMPA1, TFAM, FXR1, LRRK1, TPGS2, TCAIM, PTPN13, SLC8A1, PGM1, MTRFR, EGFLAM, DDX43, CBX5, H2AC20, ATP5PB, KDM5A, DCPH1, IDH3G,
POLR1E, CCT6A, MYLK, YEATS2, FMNL3, CRTAP, MRPS30, FAF1, HAUS1, SF3B6, ACAD10, CTHRC1, RPL27, CUL4B, SLC45A3, ZNF589, GATC, GDNF, PDCD1, ZNF343, FAM86B1, MICOS10-NBL1, TRNT1, CMSS1, ATP5MG,
RTL8A, IMPDH2, BSPRY, CRNKL1, ATP5F1B, WDR12, CSTB, FASN, CLNS1A, RPS4X, R3HCC1L, ZNF438, GYG1, RLIM, ATP5PO, KDM1A, TRAP1, SARNP, RFC5, HAUS6, ALPK3, MTFR1, CHMP4C, EP400, PAX8,
DSG1, PPIH, ZNF665, SNRPF, ZNF721, DBT, SELENOF, MAP3K21, OSBPL10, LIMA1, RPL35A, UPRT, NELFA, UCHL3, STAT6, TERT, TBC1D31, THUMPD3, SIX4, CHMP4B, FAT4, SLC19A1, UNC13D, NDUFS2, CKB,
RACGAP1, PSMD10, RPL7, SINHCAF, NCAPG, HYI, GPN3, LAPTM4B, ABCD3, SUMO2, CPNE7, TPD52, RPL34, F2RL3, MED12, NTAQ1, UGCG, XRN2, SCAMP1, TIAM1, GART, WAC, UPF3B, DNAJC7, PMPCA,
MYH10, MRPL10, RAP2C, YME1L1, PPIE, EIF3G, SLTM, HS6ST2, RPS23, UHRF2, VPS33A, TNFRSF25, RPL18, GYS1, LRRC42, TRIM55, CMC1, TMEM120B, OLA1, ARHGAP18, BRWD3, CHCHD4, DMRTA1, NAP1L1, MRPL43,
MRPS17, APOL1, ZNF860, PYM1, FUBP1, RAN, ZNF165, RUMY2, TBC1D4, GMPS, PRSS21, TXNDC12, PKN2, RPL15, MRPL16, OVOL1, COX7B, GNPDA1, TUBA3E, NAA25, AOC3, RPS14, GPBP1L1, PRDX3, MRPS5,
HMGN1, PSRC1, CHMP2B, ARHGDIB, DBI, DOCK7, ZNF141, RPL18A, ADAT2, PUDP, SMC4, TNNT1, PAX9, RPL23, SFTA2, RPE65, C12orf75, CCDC77, KDM4A, PCBP2, NUDCD2, PTGES3, SMU1, PSMD9, ZNF560,
FGF13, PRIM1, ACACA, UQCRC1, NDUFA1, ARF3, MRPL48, ECT2, CCDC198, SPIN4, AIFM1, WASF3, POTEE, FOXO3B, TMCC3, MIS18A, ZBTB10, SEC61G, IGF2BP2, RBM19, NDUFAF3, ARHGAP19, PRDM10, PLPBP, TAS2R38,
RPL23A, BNIP3L, MRPS6, DCTN3, ADISSP, RPS5, ATPAF1, BCL2L15, FAM199X, EIF2A, NAE1, CEP83, S100A9, DPH5, ENO2, COQ3, MRPL13, KIAA0753, TMEM150B, HDAC1, ZP3, RPS27A, SNRPA, RFT1, HOXA3,
TXNDC17, CT83, ST6GALNAC5, TASOR, YWHAZ, RLF, PRMT3, VCPIP1, PRR13, ADTRP, MRRF, DMAP1, COQ8A, HOXA10, PHLDA1, RPRD1A, COA4, SSBP4, VSIG1, NME2, MYL6B, CNKSR3, INTS8, IPO8, ERICH1,
LRTM3, ARSL, TCF24, EPS8, C17orf58, RPL14, NOAZFP, RPS15A, EREG, METAP2, UACA, MUTYH, TMEM69, RPS17, APEH, HKDC1, PLS1, PHF6, SLCO1B1, PLEKHA5, RPL22, LIAT1, PIK3CB, YBEY, EXOSC5,
RPS24, RSL24D1, TERF1, ATP5MC3, TBC1D5, PLOD2, CHCHD2, SNAI1, ALG13, MAGEB2, SDHAF3, RPS18, GNG12, RPL21, KIAA0586, LCORL, NOB1, NEU3, PIAS2, PHF8, NT5E, PRKCE, LYPLA1, RBMXL1, PRKAA2,
TIPE1, CENPV, TFCP2, HECTD3, BTC, RPS19, FMR1, RPL36, EXOSC7, GNS, ZRANB2, MNMIP1, UBE2R2, RPL41, TSFM, PFDN5, TBK1, BAG2, GABRB3, COX6A1, XAGE1A, BLTP3B, STOML2, PDHB, RPS8,
POTEF, RPS12, PSMD6, KIF20B, KLHL9, OXA1L, TPP2, CCT8, CDC7, MANF, TGIF2, NRIP1, NUP210, SLC25A5, COX14, THOC2, PA2G4, ELMOD1, LAGE3, IGSF1, HDAC8, ARHGEF7, HPRT1, MUC16, DHX32,
TMCO6, ZNF718, NDUFV1, SERPINA2, VAMP5, HNRNPA1, ARHGAP29, ACADM, TANGO6, FKBP1A, LARS2, RTL3, CCBE1, PITPNM2, C18orf54, RAPGEF6, C1QBP, COPS5, MVB12A, FRYL, XRCC5, KRTAP11-1, TCEANC2, TAF5, ZSWIM6,
TSC22D1, TMF1, ATG4C, MTIF2, BAIAP2L2, STAU2, COX10, ECHS1, ELOC, DDX55, RNF212, TWF1, ARMC3, ARMCX5-GPRASP2, FOXL1, MTMR9, TATDN1, DAND5, DNAAF19, SHPK, DEPDC1B, ZNF740, NONO, METAP1, KLHL8,
LIAS, DDRGK1, F2R, ETFB, DAZAP2, AGTPBP1, NUDT21, ANP32B, RIDA, C3orf38, RPL5, TOP1, XIRP2, GTF2H3, CMTM7, SNX5, NUP88, PRPF38A, SERBP1, TAMM41, PGK1, CD68, ZNF121, MTPAP, SMC3,
CDK4, GOLGA8A, TMSB10, NGLY1, ARL14, NDUFB4, ZCCHC3, PHTF1, AKAP10, AZIN1, PRMT6, EIF4A1, GUF1, RPL31, SCN8A, CENPA, SH3BGRL, CCDC18, LBR, BAG4, CARNMT1, EBPL, PNRC2, FZD9, RPL30,
MRPS15, HMBS, CDKN2B, MTARC1, AZIN2, TOX4, STIL, ANXA1, SLC30A9, C11orf98, TBC1D3D, ASPH, ATP11C, UQCRB, METTL3, SOX12, PRAME, YBX3, ZNF268, DNAH11, EIF3H, ATF7, GPSM2, EIF4G3, CNTNAP2,
LPCAT1, ARFGEF1, HNRNPC, HOOK1, RNLS, COASY, WARS2, TMEM70, MAVS, MYG1, BCL10, NPRL2, RPS7, FBXO21, ATP5F1A, PSIP1, ADGRE5, UBE2W, EDEM1, PWWP2A, GAS2L3, PDPK1, MYBL1, MMACHC, LMNB1,
GLB1L2, RPP25L, CGGBP1, BATF3, NOPCHAP1, TOP2B, RPL3, PNPLA4, DYNC2H1, RPS28, INCENP, RTCA, RPL29, PABIR2, DTD1, CCDC88A, TPI1, PEX5, FBL, NOTCH2, ZFP1, PCM1, ZC4H2, GNPNAT1, BANP,
EYA3, ABCB9, LY6K, XPNPEP1, RPL22L1, GIPC3, TCERG1, PFN2, NPEPPS, SBNO1, HCAR1, CTNNB1, POP5, H3C7, WDR59, GTF2E2, PHB2, ABCC2, ZNF169, NDUFAF6, EXOSC10, RPS16, DARS2, IDH3B, ZCCHC8,
RPL6, ZNF644, KCTD14, MICB, LRATD2, SAP130, C6orf120, FGFBP1, TMEM154, ZNF280A, GNAI3, PPP1CC, CMTM6, XPO7, UBA3, SIX1, CLPB, DSCAM, ENTPD6, SCAMP5, PABPC1, UBE2E1, ZCCHC9, EIF3M, ACAA1,
KRABD1, CYB5R5, E2F8, DFFA, ERP29, TRIM33, TTC19, TIMD4, FUNDC2, SDCBP, RBMX2, RPL10A, CDKN2A, ARLN, HADHA, MTAP, ZNF300, DPY19L2, AK1, RBBP7, CRYZ, SEPTIN10, APPL1, CETN2, COX7A2L,
PHF23, UBE2E3, TAF4B, CNOT6, TFPI, CFAP251, ZNF445, AGPAT5, ELP6, TTF2, EIF2B3, NACA, TELO2, CFAP298, ATG7, GMNN, YBX1, GTF2B, SUMF2, HNRNPL, TRAPPC1, RPL36A, FBXO5, SPATS2, NUP107,
RABGGTB, SMAP2, GNL3, BBS7, SLC6A11, PRDX1, ZNF667, CDA, YIPF1, RRM2B, PCOLCE2, BCL9, MAPKAPK5, TOM1L1, NPM1, RAPGEF5, EIF3E, PABPC4, RPLP0, PMS1, FAM216A, SMYD3, RPS27, RPL4, TBC1D1,
MAP7D3, CYRIB, AK2, RPS9, SF3B3, HNF1B, EZH2, MTBP, PTPN11, GTF3C6, RPS20, ZFTA, SMIM20, TM4SF18, TMBIM6, ZZZ3, FGGY, EEF1B2, KIAA1143, BTF3L4, XIAP, PPARG, GIT2, RPL38, BAZ2A,
SPATA13, ZCCHC4, DCAF15, BRK1, KIF2C, PHIP, FCHO1, ZYG11A, AEBP2, LARS1, YARS1, HMGN2, HHLA1, CHD4, WDR54, VGLL4, BRDT, DMAC1, RPL28, VOPP1, CPVL, CCT4, LETM2, NDRG1, IMMT,
RPL37A, PHKG1, DDX54, COX7C, ARL6IP4, COX15, KIF2A, DENR, LDHB, SHISA5, TMA7, ASXL1, TRIT1, HOXC10, PMF1-BGLAP, HSFX1, NCKIPSD, PGM2, LRRN4, CAPZA1, RPL13A, RPLP2, RMDN1, LAMTOR5, UBA52,
NUDT6, GRSF1, PTGS1, JAK1, KAT2A, NEB, SCLT1, U2SURP, TMLHE, RIN1, NFYC, NSD2, SLC25A15, SUCLG2, TPT1, MTREX, GBE1, DEPDC1, EIF4EBP1, NEFM, RPL8, MRPL39, LRRC8B, PLIN2, CSPP1,
LRP8, GLMN, SHMT1, LAS1L, FGFR4, SMIM10, RPS6, FNTA, SFMBT1, ELOVL2, DDX11, SGSM2, GSTO1, EIF4B, PCDHA13, QRICH1, PRR5L, ACSL4, RPS25, VPS51, ZNF280C, OAF, GAPDH, NUP37, PFKM,
USP24, KCNIP3, GABPA, PTGR3, PALS2, RAB29, CZIB, UQCRH, MCCC2, H1-3, LDHA, CSF1R, RPL36A-HNRNPH2, ZNF66, ITGA5, ITPA, OR4C6, CEP57L1, RHOA, ANKRD28, CDC37, MYO9B, TTC4, H2BC9, RAD21,
DLGAP3, ZNF232, TRPV2, MKKS, BBX, AURKB, UBAP1, SSX2IP, RMP64, CDK7, HFE, ZFAT, PLEKHG4, RPL27A, CPT2, TSEN2, DSCAML1, TMEM256, CCDC51, MRPL37, RPL32, MAP2K7, FRAT2, KHDRBS1, QARS1,
PSPH, MED13L, EXOSC8, CAND1, FBXO32, NASP, MRM3, ZNF532, FANCD2, NDUFB6, SLC25A3, PNPO, HMGB2, SNX16, SHQ1, NARS2, ABTB3, RAMP1, TRNP1, STRIP2, SETD5, SUPV3L1, MRE11, LOC112694756, UBL5,
KLHL27, GABRE, DAZAP1, SLC25A2, CATSPERZ, TRAF3IP2, CNOT10, PIP4K2C, ELOVL6, RNF220, PPP4R2, FKBP5, ARHGEF3, BTG3, PTBP2, STK26, YWHAE, ITPR1, ECI2, HMGA1, EIF3D, EGFR, SUDS3, POLR2H, PSMA5,
MRPS35, GNG4, ALG6, KALRN, EEF1G, GTF2H2C, DDHD2, MRPS26, GRIN2D, OGT, KICS2, BNC2, SS18L2, KIF15, RPSA, CSNK2A2, ARIH2, CHST6, ACLY, CCDC124, XRCC4, DCP2, BOLL, OS9, BTN3A3,
SERF1A, ZNF239, ATXN2, RIPK2, BEX3, CHD7, SOS1, UCK2, FRG1, GLIS3, STAG2, GNPDA2, SSB, CNOT2, LRPPRC, USP1, RTL1, DCP1A, UST, NFXL1, PCED1B, KDM2B, GTF3A, TMED8, MASTL,
RPS3A, ZNHIT6, TBC1D30, AOC2, SRSF9, ATP5F1D, ZNF654, SMARCC1, MRPL42, RPL39, TTLL4, PAICS, BNIP3, MTF2, UBR5, SLC5A3, ZFAND1, SEMA3E, TFB1M, USP13, RALGPS2, EML4, DNMT1, APPL2, DENND6A,
CALM3, ENO1, KNTC1, VHL, PTPRG, CD302, EPS15, TBC1D8, PXMP2, NR5A2, AMMECR1, CDC25C, RAB3B, HAVCR1, MLH1, THOC3, PCDHA11, ATP5MC2, WDR6, ATP5IF1, PPIP5K2, TRNAU1AP, KLHDC4, ZNF706, MRPS22,
RPS2, RACK1, FAM162A, CASP8, ATP6V1C1, CNTLN, MRPS25, PLAU, CXADR, RPS15, TRPV1, LDOC1, POLR1A, PCDHB13, RAB2A, NSA2, RBBP9, SLC6A6, PPFIA4, RPS21, RPL9, DMKN, CNBP, MYH16, UROD,
RPL11, P2RX5, RPL17-C18orf32, B4GALT5, GALNT6, KSR2, USP33, RIMKLA, DHX33, GTPBP3, ODF2L, VDAC3, RTL8B, NKRF, SGK3, GFOD2, SCGB3A2, SOAT1, MYC, PRDM4, MIS18BP1, CNOT1, TMPO, KRTAP4-1, PTMA,
SLC71A1, SIGMAR1, VBP1, CCNG1, CNTROB, MRPL11, PAIP2, ARPC3, NBPF8, SCD, THNSL1, ERBIN, JAGN1, SNX2, KYNU, PGAM4, TKT, PKIB, EPN2, DARS1, CFAP20DC, SMAGP, SLC4A8, PET117, TINAG,
ZBTB33, ACADVL, GPHN, RPL26, HNF4G, CPSF3, EPB41L4B, ASMTL, SMARCA4, CPSF6, ZNF891, GATB, TCF7L2, HIP1, ELP5, EEF1A1, TASP1, RCC2, TIMMDC1, CHCHD7, RSKR, EEF2, USP25, MYCBP, HDDC2,
NRDC, ZNF724, UGT8, KCNQ3, RPS11, NRP1, HNRNPH2, GNG5, CTSC, ASAP1, TAC4, RWDD2B, SLCO1B3, ABCB7, SSR4, WNK4, PRR7, DNAJC22, P4HA1, FOXRED1, UBE2K, POC1B, PRTFDC1, AFG2A, COX6C,
RPS13, NOC4L, SNRPD2

Set: GSE193258,GSE193259 9 V 13 OSIMERTINIB HUMAN
Study: GSE193258, GSE193259
